Organism: Homo sapiens
Source: Harmonizome dataset LINCS L1000 CMAP Signatures of Differentially Expressed Genes for Small Molecules
Set type: small molecule perturbation
Association: gene-small molecule associations by differential expression of gene following small molecule perturbation
Measurement: gene expression by L1000 assay

Increased expression (49):
- CPE (carboxypeptidase E)
- RARRES1 (retinoic acid receptor responder 1)
- NEB (nebulin)
- TMEM47 (transmembrane protein 47)
- C3 (complement C3)
- 1060P11.3
- MT2A (metallothionein 2A)
- TMT1A (thiol methyltransferase 1A)
- CLU (clusterin)
- GCLC (glutamate-cysteine ligase catalytic subunit)
- VAV3 (vav guanine nucleotide exchange factor 3)
- ACSL1 (acyl-CoA synthetase long chain family member 1)
- ELOVL6 (ELOVL fatty acid elongase 6)
- TIMP3 (TIMP metallopeptidase inhibitor 3)
- HK2 (hexokinase 2)
- MPZL2 (myelin protein zero like 2)
- DHRS9 (dehydrogenase/reductase 9)
- GLUL (glutamate-ammonia ligase)
- PEX11A (peroxisomal biogenesis factor 11 alpha)
- SOD2 (superoxide dismutase 2)
- S100A8 (S100 calcium binding protein A8)
- MT1H (metallothionein 1H)
- CFI (complement factor I)
- SPARCL1 (SPARC like 1)
- ACKR3 (atypical chemokine receptor 3)
- TNFAIP2 (TNF alpha induced protein 2)
- ABLIM1 (actin binding LIM protein 1)
- FOSL1 (FOS like 1, AP-1 transcription factor subunit)
- AHSG (alpha 2-HS glycoprotein)
- SLC16A3 (solute carrier family 16 member 3)
- OXSR1 (oxidative stress responsive kinase 1)
- ATP13A3 (ATPase 13A3)
- COL15A1 (collagen type XV alpha 1 chain)
- KYNU (kynureninase)
- MMP11 (matrix metallopeptidase 11)
- HILPDA (hypoxia inducible lipid droplet associated)
- CEBPA (CCAAT enhancer binding protein alpha)
- SPON1 (spondin 1)
- DHRS2 (dehydrogenase/reductase 2)
- ADM (adrenomedullin)
- LRIG1 (leucine rich repeats and immunoglobulin like domains 1)
- MT1X (metallothionein 1X)
- CA12 (carbonic anhydrase 12)
- MAOA (monoamine oxidase A)
- HMOX1 (heme oxygenase 1)
- FOSL2 (FOS like 2, AP-1 transcription factor subunit)
- HBB (hemoglobin subunit beta)
- SAT1 (spermidine/spermine N1-acetyltransferase 1)
- MAFF (MAF bZIP transcription factor F)

Decreased expression (51):
AGR2, ALOX5, ARMCX1, BNIP3L, CCNG2, CD24, CEACAM6, COMP, CPS1, CRISP3, DKK3, DPYD, DUSP4, FHL1, G0S2, GAS6, GLRX, GNG11, GUCY1A1, HES1, IL6ST, IRF7, IRX5, KCNMA1, KLK11,
KRT19, MLPH, MYLK, NEBL, NIBAN1, NSG1, OLFM1, PAEP, PAPSS2, PLEKHA5, REG1A, RFX5, RGS2, RHOBTB3, SFN, SFTPA2, SFTPB, SOX4, TFF3, TMSB15A, TNFRSF14, TYRP1, WIF1, WWP1, ZBTB18,
ZMYND8

Gene list: BRD-K09907482_PRL-3 Inhibitor I_HT29_24.0_h_40.0_um
